Organism: Homo sapiens
Source: Enrichr library RNAseq Automatic GEO Signatures Human
Set type: genes differentially expressed between conditions of a GEO RNA-seq study

Up-regulated or higher (250):
A4GALT, ABCA12, ABLIM1, ADAMTS15, ADGRG2, ADGRL3, ADM2, ADRA1B, AFAP1L2, AIPL1, ANKRD65, ANKS1B, ANXA8, ANXA8L1, APBB1, APLP1, APOBEC3C, ARHGAP33, ARHGEF16, ARL2, ARRB2, ARTN, ATP1A2, B3GNT4, B4GALNT1,
BLMH, BTG2, BTRC, C14orf132, C1R, CA11, CCDC74B, CCNE1, CD9, CDC25A, CDCA4, CDH10, CDH18, CDKN1C, CDKN2C, CDS2, CELSR2, CES3, CHST1, CLDN7, CMTM4, CNIH2, CNTNAP1, COL4A6, COL9A2,
COL9A3, CRABP2, CREB3L1, CSPG4, CTD-2021A8.3, CTNNBIP1, CTSH, CTSV, CXCR4, CYGB, CYP26B1, DBNDD1, DESI1, DHRS3, DHX58, DLG3, DLL1, DMTN, DOCK8, DSG3, DSP, DUX4L9, DYNC1I1, E2F8, EGF,
ENDOD1, ENHO, EPB41L4B, EPHB3, ERLIN2, ERVMER34-1, ETNK2, FBLN7, FGF11, FLVCR2, FOXK1, FYB1, GAL3ST4, GARIN5A, GAS1, GNAO1, GPR87, GREB1, H1-0, H1-2, HAUS4, HEG1, HID1, HOXA2, HOXA3,
HR, IL20RB, INHBB, INPP5D, INSR, IRF5, IRX5, JAKMIP3, JDP2, JPH2, KCNH2, KIF1C, KLHDC7A, KLHDC8B, KNDC1, KSR1, LATS2, LGALSL, LOXL4, LRATD1, LY6D, MAMDC2, MBP, MDFI, MEF2B,
MLXIPL, MMP28, MMP7, MTSS1, NBPF1, NECTIN1, NECTIN4, NES, NEURL1B, NFIL3, NRCAM, NTF3, OAS3, OSCP1, OSR1, OXTR, PAK6, PDE3B, PHF19, PIK3R1, PISD, PLCD1, PLCXD3, PLSCR4, POPDC1,
PPL, PPP1R11, PPP1R14C, PRICKLE4, PRRT1, PTPN3, PTPRD, PXYLP1, PYURF, RANBP3L, RASSF4, RBM47, RCSD1, RGS11, RGS3, RHOU, RHPN2, RIPOR2, RNF103-CHMP3, RP11-343C2.11, RP11-755J8.1, RP5-966M1.6, RPS7P1, RTN4RL1, S100A8,
SACK1A, SBK1, SCD5, SCN4B, SCNN1A, SCUBE1, SELENOP, SEMA6B, SEPTIN3, SHISAL1, SHOX2, SIRPA, SLC16A2, SLC24A1, SLC47A1, SLC7A8, SLC9A6, SLCO2A1, SLFN13, SLPI, SMPD1, SNN, SOWAHB, SOX9, SP5,
SRCIN1, SRD5A1, SRRM3, SSBP2, ST6GALNAC2, STAC2, STING1, STMN3, SULF2, SVIL, SYT7, SYT8, TCF19, TESMIN, TFAP2A, TFCP2L1, TGFBR3, TMC5, TMEM245, TMEM51, TMEM63C, TMPRSS3, TMT1A, TNFRSF1B, TNNI2,
TP53I11, TP53I3, TPTEP1, TRIM29, TRIM6, TSC22D3, TSPAN18, UBE2SP1, USP2, VANGL2, VTI1B, VWA1, VWA7, WNT5B, XDH, YBX2, YWHAH, ZBTB7C, ZDHHC11B, ZDHHC14, ZFP36L2, ZFP92, ZNF362, ZNF488, ZNF608

Down-regulated or lower (250):
GALNT3, LTBP1, DAB2, MARCKSL1, COPA, LAMA4, SERPINB8, GPR137B, LUM, BNC1, HIF1A, EBF3, TRIB2, ADAMTS1, DDAH1, HSD17B2, TMEM158, CH17-472G23.4, FN1, GLRX, VCAN, LAMC1, PLPP4, FRMD3, SIPA1L1,
AREG, COL12A1, FAT4, FRMD6, GID4, DOCK4, FAM86FP, PTX3, TPM1, FABP5, TGFBR2, RP11-34P1.2, ADAMTS12, SPRY4, FST, KDM5B, NBPF14, ADAMTS5, SHROOM2, FHIT, SBSN, DUSP6, ADAMTS2, GFPT2, APPL2,
AGAP12P, RCAN1, AMIGO2, PSG5, QSOX1, CEMIP2, PLCB4, COL8A1, HK2, FAM3C, HMGA2, C6orf141, ENPP2, HAS2, CCN5, SEMA7A, EMC1, RP11-641D5.1, ZCCHC14, SPOCD1, MCOLN2, ZNF697, TAOK3, MACC1, VEGFA,
MAP4K4, SULF1, CASP4, ZFYVE9, SIM2, BCAT1, PAQR5, SNAP25, TIMP1, DNAJC6, SNTB1, CNN3, EDIL3, LAMC2, ANKRD1, ZSWIM6, CHI3L1, LAMA1, F3, CTD-3074O7.11, ADGRE2, FMN1, COL4A1, ZNF804A, ZBED2,
CADM3, SH3RF1, RP11-36C20.1, TGFA, NID2, RP11-298I3.5, SLC8A1, CPA4, GUSBP9, CHD1L, OSMR, NBPF19, KBTBD8, LIF, ACKR1, SNRPEP2, G0S2, BMP2, SPRY2, FHOD3, FBN1, NTNG1, PDE4DIP, LYPD6, COL6A3,
UBE2F-SCLY, S1PR1, TRIM58, TRIB1, COL14A1, KCNJ15, AC004231.7, GPAT3, AKAP12, FNBP1L, PRKCH, DCBLD2, DLC1, LTBP2, GOT2P2, RPL7P1, GPNMB, GJA1, DCBLD1, RPIA, GLUD2, CHST11, ITGB3, COL4A2, RAI14,
DUSP5, DNAAF9, MARS2, GABRE, TGFBI, IL6, PCSK9, STEAP1, ITGB8, JAM3, ATP2A3, PDE4B, INSIG1, LPXN, PLA2G4A, HTR7, PTPRE, PID1, SCG5, THSD4, ADAMTSL1, IRS1, CSRNP3, SLC20A1, TNFRSF11B,
PHLDA1, RFLNB, RHOBTB1, KRT14, SLC35B4, ITGA4, TTC8, MICAL2, FOXQ1, RP11-685B14.1, GBP1, KCND2, SHISA9, RNF144A, LYPD6B, NEDD4L, PLAAT1, CCN1, SSTR1, GPR176, MYL9, PFN1P8, HBP1, TNFRSF10D, ADAMTS9,
SLC35F3, PALM2AKAP2, PSG1, CD274, DAW1, INHBA, PTGS2, PPP1R3B, ADAM12, GREB1L, MYLK, NR2F2, TMEFF1, SPOCK1, RPSAP52, TGM2, SFRP1, EREG, CCN3, BTBD3, PCNX2, SLC16A6, EFEMP1, PODXL, PYGL,
CDCP1, RPS6KA2, CHST2, AOX1, PRKD1, PPARG, KRT75, MAML3, FAM234B, ARHGEF28, DOCK2, RAB7B, SPTLC2, NBPF9, ADAMTSL4, CDH4, DTNA, PCED1B, FBXO39, ETV1, INSYN2B, H6PD, TAGLN, TPBG, CPED1

Gene list: Twist1-Induced Microrna-424 Intermediate Opposes GSE54505 1
Study: GSE54505
